# CPC013 HEPG2 6H-BRD-K47764688-10.0

Organism: Homo sapiens
Source: Enrichr library LINCS L1000 Chem Pert
Set type: genes differentially expressed after treatment with a drug or compound
Resource: https://clue.io/

Up-regulated or higher (52):
- ACSL5 (acyl-CoA synthetase long chain family member 5)
- ADAM11 (ADAM metallopeptidase domain 11)
- ADAMTS2 (ADAM metallopeptidase with thrombospondin type 1 motif 2)
- AJAP1 (adherens junctions associated protein 1)
- ALDH4A1 (aldehyde dehydrogenase 4 family member A1)
- ANGPT2 (angiopoietin 2)
- ANK2 (ankyrin 2)
- ARG2 (arginase 2)
- ARHGAP33 (Rho GTPase activating protein 33)
- ARHGAP35 (Rho GTPase activating protein 35)
- ATP2B3 (ATPase plasma membrane Ca2+ transporting 3)
- BCLAF1 (BCL2 associated transcription factor 1)
- BRCA1 (BRCA1 DNA repair associated)
- BTBD3 (BTB domain containing 3)
- CACFD1 (calcium channel flower domain containing 1)
- CCDC81 (coiled-coil domain containing 81)
- CD86 (CD86 molecule)
- CFP (complement factor properdin)
- CHRNG (cholinergic receptor nicotinic gamma subunit)
- CLCA2 (chloride channel accessory 2)
- CTLA4 (cytotoxic T-lymphocyte associated protein 4)
- CYP2B6 (cytochrome P450 family 2 subfamily B member 6)
- CYP2R1 (cytochrome P450 family 2 subfamily R member 1)
- DSP (desmoplakin)
- EDNRB (endothelin receptor type B)
- ELK4 (ETS transcription factor ELK4)
- FMO2 (flavin containing dimethylaniline monoxygenase 2)
- FZD1 (frizzled class receptor 1)
- GABBR2 (gamma-aminobutyric acid type B receptor subunit 2)
- H2BC8 (H2B clustered histone 8)
- HAX1 (HCLS1 associated protein X-1)
- HBB (hemoglobin subunit beta)
- HTR3A (5-hydroxytryptamine receptor 3A)
- IL17RC (interleukin 17 receptor C)
- INHBE (inhibin subunit beta E)
- KRT10 (keratin 10)
- KRT31 (keratin 31)
- LILRB3 (leukocyte immunoglobulin like receptor B3)
- LOC100507009
- NRP1 (neuropilin 1)
- PDE4DIP (phosphodiesterase 4D interacting protein)
- PLEKHH3 (pleckstrin homology, MyTH4 and FERM domain containing H3)
- POLR1HASP (POLR1H antisense, pseudogene)
- RPL28 (ribosomal protein L28)
- TG (thyroglobulin)
- TM9SF3 (transmembrane 9 superfamily member 3)
- TMED10 (transmembrane p24 trafficking protein 10)
- ZNF148 (zinc finger protein 148)
- ZNF839 (zinc finger protein 839)
- ZNF84 (zinc finger protein 84)
- ZNRF4 (zinc and ring finger 4)
- ZP2 (zona pellucida glycoprotein 2)

Down-regulated or lower (38):
ABCA5, ABCA6, ACO2, ALOX5AP, AP3S2, ARFGAP1, ASS1, C2CD2L, CCL5, CCNC, CDC25A, CEP192, CETN3, CHML, CNOT4, CNTNAP1, COL4A6, COPZ2, CR2, CRTAP, DPYD, ELOVL6, FSD1, HNRNPL, HOMER3,
HSPB7, ICOS, MPZL1, NCK2, NPHP4, PDX1, PPP2R3C, RPL37, SGCB, UBE2L6, VAT1, ZWINT, ZXDB
